Gene set: MCF7 WHI-P154 100NM 24H
Species: Homo sapiens
Database: Enrichr library Sciplex Drug Perturbation Signatures 2025
Set type: genes differentially expressed after treatment with a drug or compound
Resource: https://jaspar.elixir.no/

Up-regulated or higher (499):
ABAT, ABCA12, ABCC3, ABHD17C, ACTG1, ACTN4, ACTR2, ADGRA3, ADGRG6, ADNP, ADNP2, ADPGK, AFF4, AGO3, AGPAT3, AGR2, AGR3, AKAP13, AMFR, ANKFY1, ANKRD28, ANO10, APBB2, ARFGEF3, ARID2,
ARID4B, ARPP19, ARSG, ASAP1, ATOSA, ATP2B1, ATP5F1B, ATP5F1E, ATP6V0B, ATRAID, ATRNL1, ATRX, ATXN1, ATXN7, AZIN1, BAG3, BASP1, BCCIP, BCL2, BPTF, BRCC3, BRIP1, BRK1, BTBD7, BTN3A3,
CA2, CADM1, CALCR, CALM2, CALR, CAMK1D, CAPZB, CCND1, CCT2, CCT7, CD2AP, CD9, CDC42BPA, CDC73, CDK6, CEBPZ, CENPC, CHML, CHUK, CKAP4, CLIC4, CLPTM1, CLTB, CLTC, CMBL,
CMSS1, CMYA5, COL4A5, COP1, CORO1B, CPEB2, CPSF6, CREBBP, CRIP2, CSDE1, CSE1L, CTDSPL2, CTNNA1, CTNNB1, CTNND2, CTTN, CUEDC1, CYB561, CYRIB, DAND5, DAPK3, DCLRE1C, DDX49, DEPTOR, DGKH,
DHCR7, DHTKD1, DIP2C, DLG5, DOCK5, DPYD, DSCAM, DSG2, DSPP, DSTN, DYM, ECE1, ECHS1, EEF1D, EGR1, EHBP1, EIF2AK2, EIF2S1, EIF3B, EIF3D, EIF3I, ELOF1, ELOVL6, EMCN, ENO1,
ENSA, EPB41L5, EPCAM, EPHA4, EPHA6, ERBB3, ERCC8, ERRFI1, ESCO1, ESYT2, EVL, FBXW2, FDPS, FERMT2, FNBP1, FOXO3, FOXP1, FPGS, GALK2, GAPDH, GART, GATA3, GCH1, GLCCI1, GNAS,
GNB1, GNPTAB, GOLGB1, GPC6, GPR157, GPRC5A, GRB2, GRINA, GRSF1, GSR, GTF3A, H3-3B, HACD1, HARS1, HEBP2, HELZ2, HERC6, HIBADH, HIF1A, HLA-E, HMCN1, HNRNPA3, HNRNPU, HPCAL1, HSH2D,
HSP90AB1, HSPB1, HSPD1, ICA1, IFI27, IFI6, IFIH1, IFITM3, IGFBP5, IL13RA1, INPP4B, IRF2BPL, IRS1, ISG15, ITGB1BP1, ITGB4, ITGB5, ITGB6, ITPKC, ITSN2, JAK1, JMJD1C, KDM5B, KDM7A, KIAA0319L,
KIAA1191, KIF1B, KLF6, KLK11, KMT2C, KRT18, KRT19, KRT80, L2HGDH, LAGE3, LATS2, LCOR, LDLR, LDOC1, LGALS3, LMNA, LOC102724023, LONRF2, LPGAT1, LRRC58, LRRFIP1, LTAP1, LY6E, MAL2, MAML1,
MAML2, MAN1A2, MAN2A1, MAP3K1, MAP3K3, MAP4, MAP4K4, MAPK1, MAPKAPK2, MARK4, MB21D2, MBD4, MCM4, MDGA2, MECOM, MED13, MIA3, MLH3, MPP2, MRPL13, MRPL9, MRPS18B, MTPN, MYCBP2, MYH14,
MYH9, MYL6, MYO1B, MYO1E, MYO5A, MYO9A, N4BP1, NALF1, NCAM2, NDFIP1, NDUFAF3, NDUFV3, NEBL, NFX1, NHS, NIPBL, NOCT, NPM1, NRCAM, NRG3, NRIP1, NRP1, NSD2, NUCB2, NUFIP2,
NUP160, NUP210L, NUP88, OAS3, OGA, OLA1, PABPC1, PAPOLA, PARP14, PARP4, PAWR, PBRM1, PCED1B, PCLO, PDCD4, PDXK, PER2, PGR, PIP5K1A, PKP4, PLEC, PLOD2, PLP2, PMS1, PNPT1,
PODXL, POGZ, POLA1, POLE2, POLK, POLR1D, POM121, PPDPF, PPFIA1, PPP1CA, PPP1CB, PPP1R12A, PPP3CA, PPP6R2, PRKAR2A, PRKD2, PRLR, PRPF4, PRPF40A, PRRC2C, PSMA5, PSMB5, PSMD14, PSMD6, PSMD8,
PTEN, PTGES2, PTMA, PTPN1, PTPRK, PTTG1IP, R3HDM1, RAB10, RAB11FIP3, RAB14, RAB22A, RAB31, RBFOX2, RBM25, RBM3, RDX, REST, RGS17, RIGI, RMDN1, RNASE12, RNF149, RNF19A, RNF24, ROCK2,
RORA, RPL11, RPL12, RPL14, RPL15, RPL29, RPL32, RPL35, RPL35A, RPL36, RPL36A, RPL37A, RPL38, RPLP0, RPS14, RPS15A, RPS17, RPS18, RPS2, RPS21, RPS3, RPS6KA3, RPS7, RPSA, RSL1D1,
RTCB, RTF1, S100A10, S100A11, SASH1, SCFD2, SCRN1, SDF2, SEC24B, SELENOI, SEMA3B, SEMA3C, SENP5, SEPTIN11, SERBP1, SERINC5, SET, SGCG, SH3D19, SH3GLB2, SH3RF1, SH3YL1, SIDT1, SKP1, SLC12A2,
SLC24A3, SLC25A40, SLC4A10, SLC7A1, SMYD3, SNAP29, SNRNP70, SOS1, SP3, SPATA7, SPIDR, SPOPL, SPTBN1, SREBF2, SRP54, SRP72, SSBP2, ST3GAL1, ST8SIA4, STAMBP, STAT1, STK40, SUMO2, SYDE2, SYNE2,
SYNJ2BP, SYTL2, TAF8, TAPBP, TAX1BP1, TBL1X, TCEAL4, TCF25, TENM3, TESK2, TET2, TFDP2, TGFBR2, THBS1, TJP1, TLN2, TM7SF2, TMED8, TMEM192, TMEM50B, TMTC4, TNFRSF12A, TNFRSF21, TOB1, TOM1L2,
TPM1, TPM4, TPR, TRIM25, TRIM33, TRIM37, TRIO, TRIP12, TRIR, TTC3, TUBA1A, TXNRD1, UBA52, UBAP2L, UBN2, UBR4, UGDH, USP48, USP8, UXS1, VCL, VCP, VEZT, VMP1, VPS13B,
VPS72, WASL, WDR20, WIPF2, WSB1, WWTR1, XPO6, XRCC5, YME1L1, YWHAQ, YWHAZ, ZC3HAV1, ZDHHC20, ZFP36L1, ZFP36L2, ZFP64, ZMYM4, ZNF217, ZNF331, ZNF512B, ZNF710, ZNFX1, ZNRF1, ZYX

Down-regulated or lower (499):
PPM1G, ATM, PRKCSH, MAP7, PANK3, FAM193A, PKM, TPD52L1, ASTN2, TMEM181, CDYL, IQCN, RPS6KB1, RABL6, SGO2, SQSTM1, RASA2, PTK2, SETD1B, STRBP, MTCL2, GSE1, KITLG, TUBA1C, ARHGAP24,
ERH, CENPP, SLC52A2, NR6A1, LTBR, PPM1E, CLDN3, RBM39, SAMD12, NT5C2, CD276, RNF38, FBXO46, NUP62, DDOST, DLG1, RNASE1, SPICE1, MAPK1IP1L, SLC38A1, RRBP1, MACF1, LARP4B, LAPTM4B, ASCC3,
TIAM1, CYFIP1, LMX1B, TUBD1, FOXRED2, MACROD1, TLK2, PPP1R13B, HSPA9, AATF, AKAP11, MYO1D, ANKRD17, NSD3, LNPK, KSR2, YTHDF2, KDM3B, ATF7IP, GRN, CLOCK, ZKSCAN1, PFKL, COPB1, PNN,
PRR11, TBC1D16, KHDRBS1, EEA1, SHISA9, MEF2A, MKI67, TAF4, CBX3, HNRNPUL1, IDH2, TAF7, DHX30, NAA50, LDLRAD4, USP11, DTWD2, PMEPA1, MYOF, BSG, SLC25A25, GLYR1, ANKRD36C, TRAP1, CUX1,
ARHGAP11B, UBC, MARCHF7, NTN1, KDM2A, GANAB, STK24, RBMX, FNDC3B, KIF13A, MAST4, USP25, SPTAN1, PCF11, MAGI3, FKBP4, HIP1, SMURF2, MPG, ARFGEF2, RTN3, PRKDC, CDK13, TRIM27, GPATCH8,
KDM2B, MPP7, ASPM, TARS2, MRTFA, USP13, EEF2, NAP1L1, GAS2L3, XYLT2, ACACA, CUL5, SLC1A5, DHX15, NHSL1, ZFHX3, ZMYND8, LCORL, PHC3, PBX3, NSMCE2, EML2, MKLN1, HOMER2, FAM120B,
DNAJC1, CCDC148, RAD51B, SLTM, FOXK2, KLHL25, CIAO1, ATAD2, R3HDM2, PTRH2, EPS15, PPP2R2C, NLK, TOP1, PCBP3, UBR3, MARF1, LRP11, SRPK2, UBAP2, IGSF3, CSPP1, KARS1, RNASE3, PARN,
GON4L, LRP1B, CHD4, BCAS1, UBE3A, ZNF638, TNPO1, HDAC2, CFAP44, BRD3, RPN2, ZNF609, SAPCD2, RSBN1, LRIG1, ST8SIA6, PDS5B, ERBIN, SPC24, EZH2, DHDDS, ZNF37A, RGS6, ACAP2, SORT1,
OTUD7B, XPO1, HLA-A, ABCA5, FAM177A1, STARD13, AK3, DDAH1, MBTPS1, DDX6, BAZ1B, TPX2, TSG101, RAB40C, RPL4, SYTL4, SETD2, COX6C, MTA3, CTSD, RBM26, CBFA2T2, DCDC2, SCAMP2, KIF4A,
SHANK2, UBXN7, TRIM24, PRC1, POLR3H, DLGAP5, KNL1, DTNB, NXNL2, ZMYND11, RPL7A, TMTC2, TIAL1, LRIF1, SAE1, USP32, MSI2, FLNB, NOTCH2, AVL9, IGFBP4, SPPL3, OGDH, NECAB1, PUM1,
LLGL2, ABCC1, SND1, BLTP3B, GPBP1, MTHFD1, KIAA1671, GFOD1, TOP2A, TOR1AIP2, SPAG1, RPRD2, ARIH1, TRMT2B, WIPI1, HACD2, REV3L, ERGIC1, SETD3, TRERF1, ORC4, VPS26C, AIMP2, RBBP6, MBD5,
RC3H2, VPS45, THSD4, MCM3AP, DNAAF9, UNK, ZFAND6, CNOT4, SAP130, MAP4K3, TCOF1, VDAC2, RGS3, INO80, MGRN1, PEAK1, TUBA1B, SOX4, KIF18B, FZR1, PARD6B, TOP6BL, EPB41L2, MEIS1, RREB1,
PPIP5K2, PAN3, NIN, VAPB, SREBF1, TRRAP, RSBN1L, SMARCC2, FAM222B, GTF3C1, MALRD1, PPP4R3A, HS6ST3, DCAF7, AGAP1, DMXL2, IARS1, TRAPPC9, SEPTIN7, GLG1, LNX2, KIF20B, SLC25A29, MRPL19, PIAS2,
CENPF, DNAJB14, NCOA3, SLC39A6, ZNF652, ALCAM, TCERG1, TBCA, TPD52, NFIB, DNMT3A, RPLP2, BTAF1, ANLN, RSF1, GTF3C2, KYNU, APPBP2, NCKAP5, GPR137C, PPFIBP1, ERC1, NOS1AP, MACROD2, TFRC,
WAPL, CSTF3, XRN2, SSR2, AK1, PDE8A, TGOLN2, CYBA, ANKS1A, GLE1, CNNM2, SLC7A2, FHIT, ZFR, DARS1, TMEM248, PRKCE, GAPVD1, EIF4G3, PRKCI, NFE2L1, ASH1L, CCDC12, METTL8, LARGE1,
SEC31A, SCGB1D1, RBM47, PACS1, FHIP1A, XPO4, TRIM28, TASP1, WWOX, VAV2, RPL18, FBXO11, SKA3, WDR70, BRD4, ACO2, PIK3CA, BCL2L13, PIGL, CASZ1, CEP350, MROH1, RERE, SCAP, KRT8,
MIS18BP1, YLPM1, MZT2A, PTGFRN, ZMYM2, CHD6, PDS5A, PCMTD1, SLC9A1, KBTBD2, XPC, FBXL17, SNX14, ASCC2, TP53, MDM4, CDCA4, BRAF, PHYKPL, UBE2O, NBAS, FBXW11, HSDL2, ATAT1, CTNNA3,
PRRC2B, FBXO33, H3C4, PBX1, TMPO, AMZ1, SCLT1, RBPMS, NOTCH3, TNRC6A, SLC38A10, STC2, CSNK2A2, PSME4, PUM2, ZSWIM6, BUB1B, FNBP4, FANCC, HNRNPF, KCMF1, VTI1A, SACK1H, RTN4RL1, NUCKS1,
GOLIM4, KPNB1, GNPDA1, CD99L2, RFX3, NIPAL2, CDK8, SKA2, RPS6KA5, IQGAP1, BCAS3, GOLGA2, MAP3K9, PSPC1, TRIOBP, CHLSN, LEMD3, CDK19, SLC35E1, AQR, MRPL1, STX16, BRWD1, KDM4B, MPDU1,
KPNA6, GRHL2, IQANK1, KAT6A, MPHOSPH9, RBM33, SYNGAP1, SNX29, BCKDHB, RARS2, ST6GALNAC2, NRDC, BMP7, GFRA1, BCAS4, MGMT, ANKRD11, LUZP1, SNX6, TUBB4B, CNKSR3, CDIPT, HEXA, CELSR2
